Organism: Homo sapiens
Source: Enrichr library LINCS L1000 Chem Pert
Set type: genes differentially expressed after treatment with a drug or compound
Resource: https://clue.io/

Up-regulated or higher (38):
ATOSB, NHLRC2, ABL1, GNG5, RAB11B, CLEC1B, RPA1, SHTN1, PTGER3, CLEC2B, BMP15, GJB3, ALDOA, TMEM109, KARS1, IKBKB, PKLR, RREB1, SOS2, IFI44L, EGFR, PPWD1, HAVCR1, ASPH, NR0B2,
DR1, APC2, ABCG1, NR0B1, MEAK7, BCLAF1, DTNA, FGA, HIF3A, UBE3C, SLC27A3, ALDH9A1, COL4A3

Down-regulated or lower (32):
CDK6, ASGR2, VIPAS39, CD4, IL13RA1, ZNF862, CBX8, SQOR, CDC14A, CLDN18, HESX1, ELK1, IFT81, CLEC16A, PPP2R5D, APOC4, BMP1, IDUA, CAPN6, CAPNS1, UBR7, MSX1, BABAM2, HADHA, ARL4C,
USP22, ARMH3, EGFR, CAMK2A, ATF7IP, IL6ST, APAF1

Gene set: CPC016 HEPG2 6H-beclomethasone dipropionate-10.0
